Organism: Mus musculus (genes given as human orthologs)
Source: ChEA3 benchmark signatures
Content: genes that go up after a single transcription factor is knocked out, knocked down or overexpressed (GEO study)

Genes (209):
ABCA1, ADAM22, ADAM8, ADGRA1, ADGRF4, ALDH1A3, ANAPC15, ANGPTL2, ANPEP, ANXA8, ARAP2, ARHGEF10, ASAP2, ASB17, BCAT1, BCL3, BCL6, BSCL2, CAMK2N2, CAPG, CCDC124, CCDC32, CCK, CD14, CD24,
CFTR, CHIC1, CHST11, CLCF1, CLDN1, COL12A1, COQ3, CPN1, CPS1, CRTAP, CTTN, CXCL1, CXCL10, CXCL2, CXCL5, CYP1B1, DENND1A, DHCR7, DNM3OS, DOCK8, DOK1, DPEP1, DTHD1, ECM1, ELFN1,
ELMOD1, ELMOD2, EMC8, ENDOD1, ETS2, FBLN2, FBXO45, FEZ2, FLNB, FMNL3, FNTA, FOXRED1, FXYD5, GGCT, GJA1, GML, GNB4, GNPDA2, GPD1, GPR21, GPRASP2, GPX1, GUSB, H1-1, H2AC4,
HAVCR2, HIP1, HMOX1, HOXC5, HOXC8, HOXC9, IDO1, IFNA13, IGHG3, IGSF11, IL33, INHBA, IRF1, ITGA5, ITIH2, JAK2, KALRN, KLF10, KRT13, KRT14, KRT15, KRT17, KRT19, KRT23, KRT6A,
KRT78, KRTAP4-1, LCE3A, LGR6, LHPP, LOXL3, LRRC8D, LY96, MAGEB4, MAP2K3, MCUR1, MEGF10, MGP, MIR100, MIR15B, MIR182, MIR27A, MIR505, MLF1, MND1, MRTFA, MSMO1, MUSTN1, MYOC, MYOCD,
NAA60, NEBL, NFKBIA, NFKBIZ, NPNT, NPY, NRG3, NSUN3, NUDT10, NUDT11, OTUD4, P4HA3, PADI1, PFKFB2, PHLDA1, PHLDB2, PIM1, PLS3, PMP2, POC1B, POGLUT1, POLQ, PPBP, PRKG2, PTGS2,
RAB15, RAB27B, RANBP17, RANGRF, RASSF8, RGS20, RHNO1, RNY1, RTKN2, RTN4IP1, RUFY4, S100A16, S100A7A, SARDH, SBSN, SCAMP5, SCGB1A1, SDC3, SELL, SH2B2, SLC15A3, SLC35E1, SLC7A11, SMAD7, SMARCD3,
SNORA16A, SNORA31, SNORA33, SNORA44, SNORA73B, SNORA75, SNORD118, SNORD35B, SNORD37, SNORD61, SNORD73B, SNX7, SPP1, SRL, STAT1, STEAP3, STEAP4, STING1, SULF2, TFPI, TIMP1, TMEM100, TMEM38B, TMEM40, TNFAIP3,
TNNT2, TOM1, UBE3D, USP12, USP16, VDR, VILL, ZDHHC23, ZFP69

Experiment: TWIST1 OE MOUSE GSE50002 CREEDSID GENE 3025 UP
